# valproic acid-410

Organism: Homo sapiens
Source: Harmonizome dataset CMAP Signatures of Differentially Expressed Genes for Small Molecules
Set type: small molecule perturbation
Association: gene-small molecule associations by differential expression of gene following small molecule perturbation
Measurement: gene expression by microarray

Increased expression (99):
- RAB33B (RAB33B, member RAS oncogene family)
- TUBB2A (tubulin beta 2A class IIa)
- MRNIP (MRN complex interacting protein)
- SLC2A3 (solute carrier family 2 member 3)
- DCUN1D4 (defective in cullin neddylation 1 domain containing 4)
- RAB8B (RAB8B, member RAS oncogene family)
- LONP2 (lon peptidase 2, peroxisomal)
- POR (cytochrome p450 oxidoreductase)
- STK3 (serine/threonine kinase 3)
- HSPA13 (heat shock protein family A (Hsp70) member 13)
- PELI1 (pellino E3 ubiquitin protein ligase 1)
- ZC2HC1A (zinc finger C2HC-type containing 1A)
- OR10J1 (olfactory receptor family 10 subfamily J member 1)
- MYBL1 (MYB proto-oncogene like 1)
- GRK5 (G protein-coupled receptor kinase 5)
- N4BP1 (NEDD4 binding protein 1)
- MAPRE2 (microtubule associated protein RP/EB family member 2)
- UBE4B (ubiquitination factor E4B)
- FGFR1 (fibroblast growth factor receptor 1)
- LRRC42 (leucine rich repeat containing 42)
- ECI2 (enoyl-CoA delta isomerase 2)
- CYLD (CYLD lysine 63 deubiquitinase)
- NRGN (neurogranin)
- XPNPEP3 (X-prolyl aminopeptidase 3)
- RDH11 (retinol dehydrogenase 11)
- SERPINI1 (serpin family I member 1)
- OVGP1 (oviductal glycoprotein 1)
- ATG4B (autophagy related 4B cysteine peptidase)
- PLS1 (plastin 1)
- MAGEF1 (MAGE family member F1)
- MPPE1 (metallophosphoesterase 1)
- EFNB3 (ephrin B3)
- TUFT1 (tuftelin 1)
- RPS6KA2 (ribosomal protein S6 kinase A2)
- CREB3 (cAMP responsive element binding protein 3)
- POGLUT2 (protein O-glucosyltransferase 2)
- C2CD2L (C2CD2 like)
- PPARD (peroxisome proliferator activated receptor delta)
- ITSN1 (intersectin 1)
- ATP13A2 (ATPase cation transporting 13A2)
- TSPYL2 (TSPY like 2)
- PIP4K2C (phosphatidylinositol-5-phosphate 4-kinase type 2 gamma)
- PCSK7 (proprotein convertase subtilisin/kexin type 7)
- SUPT6H (SPT6 homolog, histone chaperone and transcription elongation factor)
- ASMTL (acetylserotonin O-methyltransferase like)
- EFCAB11 (EF-hand calcium binding domain 11)
- JUP (junction plakoglobin)
- PLA2G15 (phospholipase A2 group XV)
- GM2A (ganglioside GM2 activator)
- STX1A (syntaxin 1A)
- CAMLG (calcium modulating ligand)
- KLHL26 (kelch like family member 26)
- PRDM14 (PR/SET domain 14)
- DDAH2 (DDAH family member 2, ADMA-independent)
- EFNA3 (ephrin A3)
- KLC2 (kinesin light chain 2)
- ILRUN (inflammation and lipid regulator with UBA-like and NBR1-like domains)
- BSCL2 (BSCL2 lipid droplet biogenesis associated, seipin)
- CHERP (calcium homeostasis endoplasmic reticulum protein)
- TSPAN13 (tetraspanin 13)
- JOSD1 (Josephin domain containing 1)
- PLD3 (phospholipase D family member 3)
- FAM131A (family with sequence similarity 131 member A)
- SNTB2 (syntrophin beta 2)
- CCSER2 (coiled-coil serine rich protein 2)
- KIF21B (kinesin family member 21B)
- RGS2 (regulator of G protein signaling 2)
- ACTR10 (actin related protein 10)
- AGFG2 (ArfGAP with FG repeats 2)
- MICB (MHC class I polypeptide-related sequence B)
- MARK4 (microtubule affinity regulating kinase 4)
- SEZ6L (seizure related 6 homolog like)
- TRIM62 (tripartite motif containing 62)
- NCOA3 (nuclear receptor coactivator 3)
- TRADD (TNFRSF1A associated via death domain)
- SPATA2 (spermatogenesis associated 2)
- CCNG2 (cyclin G2)
- WIPI1 (WD repeat domain, phosphoinositide interacting 1)
- STXBP1 (syntaxin binding protein 1)
- TMEM127 (transmembrane protein 127)
- GSK3A (glycogen synthase kinase 3 alpha)
- IER5 (immediate early response 5)
- RANBP10 (RAN binding protein 10)
- POLB (DNA polymerase beta)
- PLPPR2 (phospholipid phosphatase related 2)
- TM7SF2 (transmembrane 7 superfamily member 2)
- CLCN3 (Cl-/H+ antiporter 3)
- H1-0 (H1.0 linker histone)
- GTF3C1 (general transcription factor IIIC subunit 1)
- MFSD12 (major facilitator superfamily domain containing 12)
- PCYOX1 (prenylcysteine oxidase 1)
- IFT20 (intraflagellar transport 20)
- IFIT2 (interferon induced protein with tetratricopeptide repeats 2)
- LMAN2L (lectin, mannose binding 2 like)
- TMEM184B (transmembrane protein 184B)
- PDE6D (phosphodiesterase 6D)
- GCAT (glycine C-acetyltransferase)
- MCOLN1 (mucolipin TRP cation channel 1)
- SYNJ1 (synaptojanin 1)

Decreased expression (100):
- ADNP (activity dependent neuroprotector homeobox)
- ANKRD55 (ankyrin repeat domain 55)
- AP5S1 (adaptor related protein complex 5 subunit sigma 1)
- APOBEC3C (apolipoprotein B mRNA editing enzyme catalytic subunit 3C)
- APOBR (apolipoprotein B receptor)
- ARMC6 (armadillo repeat containing 6)
- ASPSCR1 (ASPSCR1 tether for SLC2A4, UBX domain containing)
- BAHCC1 (BAH domain and coiled-coil containing 1)
- CACNA2D3 (calcium voltage-gated channel auxiliary subunit alpha2delta 3)
- CAMKV (CaM kinase like vesicle associated)
- CARTPT (CART prepropeptide)
- CASD1 (CAS1 domain sialic acid O acetyltransferase 1)
- CCL2 (C-C motif chemokine ligand 2)
- CCR2 (C-C motif chemokine receptor 2)
- CD14 (CD14 molecule)
- CD180 (CD180 molecule)
- CD33 (CD33 molecule)
- CENPM (centromere protein M)
- CFAP70 (cilia and flagella associated protein 70)
- CHRNB2 (cholinergic receptor nicotinic beta 2 subunit)
- CLDN15 (claudin 15)
- CLEC5A (C-type lectin domain containing 5A)
- CTCF (CCCTC-binding factor)
- CTSE (cathepsin E)
- CXCL8 (C-X-C motif chemokine ligand 8)
- ELP3 (elongator acetyltransferase complex subunit 3)
- EMILIN2 (elastin microfibril interfacer 2)
- ERN2 (endoplasmic reticulum to nucleus signaling 2)
- FAM174C (family with sequence similarity 174 member C)
- FES (FES proto-oncogene, tyrosine kinase)
- FGL2 (fibrinogen like 2)
- FMNL1 (formin like 1)
- GAB2 (GRB2 associated binding protein 2)
- GABPA (GA binding protein transcription factor subunit alpha)
- GFI1 (growth factor independent 1 transcriptional repressor)
- GMIP (GEM interacting protein)
- GPR183 (G protein-coupled receptor 183)
- GRWD1 (glutamate rich WD repeat containing 1)
- HOXC6 (homeobox C6)
- HYI (hydroxypyruvate isomerase (putative))
- IFI35 (interferon induced protein 35)
- IFNGR2 (interferon gamma receptor 2)
- KBTBD11 (kelch repeat and BTB domain containing 11)
- LAIR1 (leukocyte associated immunoglobulin like receptor 1)
- LAMP5 (lysosome associated membrane protein 5)
- LIMD2 (LIM domain containing 2)
- LMNB1 (lamin B1)
- LOC100129361
- LYL1 (LYL1 basic helix-loop-helix family member)
- MAGOHB (mago homolog B, exon junction complex subunit)
- MAN2A2 (mannosidase alpha class 2A member 2)
- MILR1 (mast cell immunoglobulin like receptor 1)
- MNDA (myeloid cell nuclear differentiation antigen)
- MON1B (MON1 vesicular trafficking associated B)
- MRTO4 (MRT4 homolog, ribosome maturation factor)
- MS4A6A (membrane spanning 4-domains A6A)
- MXRA5 (matrix remodeling associated 5)
- MYC (MYC proto-oncogene, bHLH transcription factor)
- NETO2 (neuropilin and tolloid like 2)
- NFE2 (nuclear factor, erythroid 2)
- NFKBIA (NFKB inhibitor alpha)
- NMI (N-myc and STAT interactor)
- NUDT15 (nudix hydrolase 15)
- NXN (nucleoredoxin)
- P2RY2 (purinergic receptor P2Y2)
- PEF1 (penta-EF-hand domain containing 1)
- PLEK2 (pleckstrin 2)
- PPCS (phosphopantothenoylcysteine synthetase)
- PPRC1 (PPARG related coactivator 1)
- PTPN6 (protein tyrosine phosphatase non-receptor type 6)
- PTPN7 (protein tyrosine phosphatase non-receptor type 7)
- PTPRT (protein tyrosine phosphatase receptor type T)
- RABL3 (RAB, member of RAS oncogene family like 3)
- RASL12 (RAS like family 12)
- RCC1L (RCC1 like)
- RNASE6 (ribonuclease A family member 6)
- RNF44 (ring finger protein 44)
- SAG (S-antigen visual arrestin)
- SERPINB2 (serpin family B member 2)
- SH3BP1 (SH3 domain binding protein 1)
- SLC29A2 (solute carrier family 29 member 2)
- SNX17 (sorting nexin 17)
- SPI1 (Spi-1 proto-oncogene)
- SPRY2 (sprouty RTK signaling antagonist 2)
- SREK1 (splicing regulatory glutamic acid and lysine rich protein 1)
- TARP (TCR gamma alternate reading frame protein)
- TASL (TLR adaptor interacting with endolysosomal SLC15A4)
- TBXT (T-box transcription factor T)
- TFAP4 (transcription factor AP-4)
- TMEM185B (transmembrane protein 185B)
- TOE1 (target of EGR1, exonuclease)
- TRAPPC14 (trafficking protein particle complex subunit 14)
- TRIM8 (tripartite motif containing 8)
- TTC27 (tetratricopeptide repeat domain 27)
- UBIAD1 (UbiA prenyltransferase domain containing 1)
- UBTF (upstream binding transcription factor)
- VPS52 (VPS52 subunit of GARP complex)
- ZC3H4 (zinc finger CCCH-type containing 4)
- ZEB2 (zinc finger E-box binding homeobox 2)
- ZFR2 (zinc finger RNA binding protein 2)
